Organism: Homo sapiens
Source: Harmonizome dataset Tahoe Therapeutics Tahoe 100M Perturbation Atlas
Set type: drug perturbation
Association: gene-drug perturbation associations by differential expression of gene following drug perturbation
Measurement: gene expression by RNA-seq

Increased expression (100):
- LMO7 (LIM domain 7)
- DNAJC15 (DnaJ heat shock protein family (Hsp40) member C15)
- SMAD3 (SMAD family member 3)
- MYH9 (myosin heavy chain 9)
- CYP3A5 (cytochrome P450 family 3 subfamily A member 5)
- SPTBN1 (spectrin beta, non-erythrocytic 1)
- INTS6 (integrator complex subunit 6)
- EXT1 (exostosin glycosyltransferase 1)
- AKAP13 (A-kinase anchoring protein 13)
- AREG (amphiregulin)
- EZR (ezrin)
- FNDC3B (fibronectin type III domain containing 3B)
- DSCAM (DS cell adhesion molecule)
- MGAT5 (alpha-1,6-mannosylglycoprotein 6-beta-N-acetylglucosaminyltransferase)
- PPP1R15A (protein phosphatase 1 regulatory subunit 15A)
- EFNB2 (ephrin B2)
- ANXA2 (annexin A2)
- ZSWIM6 (zinc finger SWIM-type containing 6)
- MACC1 (MET transcriptional regulator MACC1)
- MYO1E (myosin IE)
- CTNNA1 (catenin alpha 1)
- TJP1 (tight junction protein 1)
- ERN1 (endoplasmic reticulum to nucleus signaling 1)
- GOLGB1 (golgin B1)
- DSPP (dentin sialophosphoprotein)
- ERBIN (erbb2 interacting protein)
- CEMIP (cell migration inducing hyaluronidase 1)
- SEPTIN9 (septin 9)
- VCL (vinculin)
- SLC2A1 (solute carrier family 2 member 1)
- HIVEP2 (HIVEP zinc finger 2)
- DUSP10 (dual specificity phosphatase 10)
- BAIAP2L1 (BAR/IMD domain containing adaptor protein 2 like 1)
- DIP2B (DIP2 acetate--CoA ligase B (putative))
- MLPH (melanophilin)
- SIPA1L2 (signal induced proliferation associated 1 like 2)
- ITGA6 (integrin subunit alpha 6)
- FAT1 (FAT atypical cadherin 1)
- DIAPH1 (diaphanous related formin 1)
- HNRNPA2B1 (heterogeneous nuclear ribonucleoprotein A2/B1)
- SQSTM1 (sequestosome 1)
- TM4SF19 (transmembrane 4 L six family member 19)
- GMDS (GDP-mannose 4,6-dehydratase)
- MYO5B (myosin VB)
- SPAG9 (sperm associated antigen 9)
- CTNNB1 (catenin beta 1)
- SPTAN1 (spectrin alpha, non-erythrocytic 1)
- ZHX2 (zinc fingers and homeoboxes 2)
- PDLIM5 (PDZ and LIM domain 5)
- NCEH1 (neutral cholesterol ester hydrolase 1)
- BCL2L1 (BCL2 like 1)
- ELOF1 (elongation factor 1)
- HNRNPU (heterogeneous nuclear ribonucleoprotein U)
- MCL1 (MCL1 apoptosis regulator, BCL2 family member)
- SPATA13 (spermatogenesis associated 13)
- PHF3 (PHD finger protein 3)
- TSC22D1 (TSC22 domain family member 1)
- EIF3A (eukaryotic translation initiation factor 3 subunit A)
- KYNU (kynureninase)
- DST (dystonin)
- SLC38A2 (solute carrier family 38 member 2)
- PADI1 (peptidyl arginine deiminase 1)
- HKDC1 (hexokinase domain containing 1)
- EIF4G1 (eukaryotic translation initiation factor 4 gamma 1)
- LPP (LIM domain containing preferred translocation partner in lipoma)
- FZR1 (fizzy and cell division cycle 20 related 1)
- CTBP2 (C-terminal binding protein 2)
- ERRFI1 (ERBB receptor feedback inhibitor 1)
- RFFL (ring finger and FYVE like domain containing E3 ubiquitin protein ligase)
- HNRNPC (heterogeneous nuclear ribonucleoprotein C)
- USP53 (ubiquitin specific peptidase 53)
- HSPH1 (heat shock protein family H (Hsp110) member 1)
- LRCH1 (leucine rich repeats and calponin homology domain containing 1)
- ASPH (aspartate beta-hydroxylase)
- LAMB3 (laminin subunit beta 3)
- RDH10 (retinol dehydrogenase 10)
- FOS (Fos proto-oncogene, AP-1 transcription factor subunit)
- TPP2 (tripeptidyl peptidase 2)
- GK (glycerol kinase)
- SHB (SH2 domain containing adaptor protein B)
- RAB7A (RAB7A, member RAS oncogene family)
- TOP1 (DNA topoisomerase I)
- CXCL8 (C-X-C motif chemokine ligand 8)
- CDHR2 (cadherin related family member 2)
- ARIH1 (ariadne RBR E3 ubiquitin protein ligase 1)
- SDC4 (syndecan 4)
- APP (amyloid beta precursor protein)
- RND3 (Rho family GTPase 3)
- DCBLD2 (discoidin, CUB and LCCL domain containing 2)
- CYSTM1 (cysteine rich transmembrane module containing 1)
- DNAJC3 (DnaJ heat shock protein family (Hsp40) member C3)
- GNB1 (G protein subunit beta 1)
- EREG (epiregulin)
- TPM3 (tropomyosin 3)
- PLSCR2 (phospholipid scramblase 2)
- ZC3H11A (zinc finger CCCH-type containing 11A)
- MCU (mitochondrial calcium uniporter)
- SIK3 (SIK family kinase 3)
- EPHA2 (EPH receptor A2)
- MPRIP (myosin phosphatase Rho interacting protein)

Decreased expression (100):
B2M, GAPDH, HLA-B, TPT1, LCN2, HSP90B1, TXNIP, ZMYND8, IFI6, RPL35A, NDRG1, MT2A, HLA-C, RPS6, TMSB10, EPSTI1, RPLP1, RHOBTB3, FTL, NCKAP5, PTBP3, PTMA, ELF3, HLA-A, FOXP1,
IFI27, RPS19, PARP14, RPL12, STAT1, CPEB4, GPRC5A, RNF43, RPL19, PERP, WSB1, EGR1, RPL11, POLR2A, HLA-E, RPL23, GCC2, EGLN3, SNTB1, H3-3B, DDX17, RNF149, IRF2BP2, SLC38A1, S100A10,
ARL6IP1, RPS24, XAF1, RPL34, AHI1, LOC112694756, RPL37, KLF3, CD46, RPLP2, NT5C3A, RPL26, MT1X, RPL18, C6orf132, SPATS2L, VDAC1, RPL28, N4BP2L2, ANXA4, MPHOSPH8, EPCAM, P4HA1, SMC4, RPS27,
ITM2B, CST3, TMEM62, RPS23, RPS8, NRIP1, RPL37A, PATJ, DIAPH3, LUC7L3, H1-0, UBR2, RPL31, TC2N, LY6E, IFITM3, ZFP36L1, RPS14, ISG15, CSTB, TOP2A, PARP4, TMEM165, SMIM14, ZKSCAN1

Set: Clonidine (hydrochloride)_COLO 205
Clonidine (hydrochloride) perturbation in COLO 205 cell line (Tahoe Therapeutics)
